Organism: Homo sapiens
Source: Harmonizome dataset Tahoe Therapeutics Tahoe 100M Perturbation Atlas
Set type: drug perturbation
Association: gene-drug perturbation associations by differential expression of gene following drug perturbation
Measurement: gene expression by RNA-seq

Increased expression (100):
IGFBP3, PABPC1, HSP90AB1, SLC2A3, HNRNPU, DSCAM, TOP2A, CANX, EEF2, TAF1D, MYH9, NUP58, TPX2, APLP2, TXNRD1, NAMPT, KIAA1958, CKAP5, PJA2, ANLN, CEP250, ARRDC3, MBNL2, HNRNPH1, POLR2A,
NUMA1, ELL2, CENPF, YAP1, ABL1, NPM1, PDGFA, ANKRD28, SETD5, AHCTF1, HSPA5, CALU, HNRNPA1, PCBP2, RSRC2, YBX3, CAPRIN2, DGKD, SPAG9, TNIP1, CHD1, SPTBN1, FXR1, EIF1, ERRFI1,
RPL4, FLNA, ZC3H11A, HSPA8, MAP2K1, RAD21, CUL3, BRD2, GOLGA2, PPP1R15A, MKI67, MIS18BP1, RBM39, AURKA, KIF4A, CRIM1, UBQLN1, HSP90B1, HDLBP, DAND5, ANKRD37, WWTR1, PHC3, RRBP1, SET,
ACIN1, CREBRF, ITGB1, P4HA1, HJURP, YY1AP1, SMC4, SBNO1, HNRNPUL2, SPTAN1, WDR36, HNRNPA2B1, TMEM123, CALR, UIMC1, LASP1, KIAA1328, FANCI, ANXA1, DIAPH3, ZNF292, ANKRD36, DYNC1H1, CEP295, NR1D2

Decreased expression (100):
GAPDH, FNDC3B, ZC3HAV1, TMSB10, TPT1, PRKCA, HMGA2, CD44, UACA, IMMP2L, POTEF, ZBTB20, MTHFD1L, ERC2, NALCN, KCNMA1, WSB1, RIGI, SMURF2, SERPINE2, ATM, PLOD2, N4BP2L2, ANGPTL4, SVIL,
DST, PCED1B, PRSS23, DCBLD2, ITGA2, PRR16, UBE2E2, THSD4, AKAP13, SPOCK1, ZFHX3, FNDC3A, DDX60, ACTG1, FMN1, AGAP1, EXT1, SLC25A37, MARCKS, RAI14, S100A6, PAFAH1B1, FTH1, TIMP1, PODXL,
VCL, MACF1, S100A10, PLEK2, DPYD, PTPRG, LDHA, BTG1, ENO2, MAP3K2, SLCO4A1, NPAS2, PKM, MAP4K4, B2M, PRH1, LRRFIP1, EFNA5, RPS13, USP34, DYNLRB1, SEMA3A, BPTF, PNISR, ACER3,
CDCP1, WWOX, DTNA, NPEPPS, RAD51B, TBCA, PMEPA1, EGR1, COL5A1, SDC4, PAG1, ABTB2, PARD3, SEMA3C, WARS1, NAV3, FBXL7, CCNI, OASL, PTK2, ARHGEF28, MAP1B, S100A9, AHNAK, AKT3

Gene list: Carbamazepine_SW 1271
Carbamazepine perturbation in SW 1271 cell line (Tahoe Therapeutics)
